FGFR3 KD HUMAN GSE41035 SAMPLE 106
Homo sapiens, KEA3, kinase perturbations GEO library

Content: genes that change after a single kinase is perturbed (GEO study)

Genes (308):
PPP1R3B, PIK3C2B, ITLN1, MUC15, TRIM22, CLTRN, CP, PDZK1, PDE8B, IGSF11-AS1, ZNF524, DCP1B, LAMB2, SOX30, SNCG, EPHA7, HHAT, LOC101927003, RND1, ZNF155, PLAGL1, LOC727869, EPHX4, GATA6, GSAP,
SHANK1, PCDHB2, ADCK5, LOC100506019, LMNTD2, LINC00525, AGR3, LOC100129620, ZNF549, EPB41L4A-AS1, TNNT1, EGFL6, VSIR, TMCC3, CTSK, OLFML2A, GLTPD2, ZNF683, LOC154761, ID4, FLJ32790, GIMAP2, HES4, ZNF581, EFNA1,
VSIG2, ATL1, H2AC19, LOC153682, LINC01289, H4C15, SPATA6, ERP27, AGBL2, DKFZP434J0226, MAP2, ANKRD6, LOC403323, GHDC, SCNN1G, LOC100506984, SNCAIP-AS3, TMED7-TICAM2, CYB5R2, GPR34, LOC101929524, FAM81B, KLRA1P, LINC00558, RNASE1,
CDH1, IGFBP2, PRTN3, LOC100287407, AOX2P, SCAMP1-AS1, H2AC6, LAMB3, FGF13, RAPGEF4, SMAD9, LGALS13, TSPAN8, TMEM255A, SNORD123, TMC4, CTHRC1, ZNF750, ATP2B4, SMCR5, SH3BGRL2, SEMA3E, METRNL, PNRC1, SOX12,
B3GALT5, LOC653739, IRF9, ZBTB33, PPP1R14A, ZNF471, ZFY, ITGB7, NID1, HSD11B2, MDK, NDN, SLC5A11, H2BC8, LBH, DHRS2, WDR97, H19, CLU, TDRD6, MYCL, STATH, SERPINB4, CD72, ARID3A,
UPK3B, TRANK1, WNT10A, H3C11, HMCN1, MAB21L1, ST3GAL1, ABCA12, ST6GALNAC1, DIO2-AS1, PLCD3, LY96, LETR1, GAA, CDNF, PDCD4, ID1, SFTPD, GSC, C1orf87, COL6A2, GAGE12C, ZSCAN31, C11orf52, SERTAD3,
DHRS7C, LOC100505478, LOC101929680, YPEL5, MAST1, IFI6, QPRT, DPH6-DT, FBLN2, TICAM1, CCL26, ANHX, LOC100507123, ATP1A4, REG3G, F9, CD55, HCFC1R1, SCNN1B, HOXA5, FLYWCH2, RHOV, C1RL, ID2, FOXO6,
FOXD4, SPATA17, TPO, DAPL1, LINC00921, ASB9, SPMAP1, GKN1, LINC00844, BEAN1, PROS1, JUNB, PARD3-DT, GGT6, CCDC183, TRIM16, SPOCK1, VTCN1, STARD8, TENT5D, CLCA4, H1-8, LOC101928940, RBM11, ARHGEF19,
PTGER4, FYB1, KRT20, C4orf54, PCDHB7, CYP4B1, IL13RA2, LOC100505501, CYP1B1, NALF2, SIGLEC5, HPGD, MGAM, SELENOP, UBTD1, UPK1A, CCDC85A, CYP2J2, AKAIN1, ARSG, CYP4F3, TMEM140, CLDN8, ADCY8, PRKCD,
POFUT4, MLC1, CPAMD8, CRISP3, PRICKLE1, WASIR1, GAS6-AS1, ROBO1, LOC100129455, SLC7A13, MATN2, WLS, PLEKHH3, NEBL-AS1, TSGA10, TMEM139, PACS1, LOC541473, CBX7, TMEM102, IRF7, AOC1, UCP2, GPNMB, TRIM31,
LOC100288911, BBOX1, IFI44L, LOC100507557, TNP1, RNASE4, OSR2, ARHGAP42, SMAD7, RASA4B, LOC101928052, EVA1A, PLSCR4, DAPK2, LURAP1L, HLA-DMA, BMP2, SPMIP8, SLC22A5, MCF2L-AS1, C1orf220, SULT2B1, IFIT1, PTX3, POLR2M,
CBY3, CEBPA, LOC100505728, CFD, WIF1, LOC101928333, CCDC80, SELENOW, LOC101928043, KIAA0408, LINC03124, PNPLA7, SERPINH1, PODXL2, NECTIN3, ELMO3, MR1, NRAD1, SLITRK2, FOS, MAN1A1, ITPR2, ODAD3, GRN, C1orf116,
ZBTB41, PERM1, HLA-DRB3, PLAG1, MYH16, LRRK1, SMIM1, NDRG1
